Organism: Mus musculus
Source: Enrichr library RummaGEO DrugPerturbations 2025
Set type: genes differentially expressed after treatment with a drug or compound
Resource: https://rummageo.com/

Up-regulated or higher (18):
Lpo, Mmp28, Pde4b, Il4ra, Plcd3, Duox2, E2f2, Ckb, Plet1, Dkkl1, Nos2, Sidt1, Duoxa2, Spink4, Pmepa1, Zyx, Ttyh1, Slc6a9

Down-regulated or lower (41):
- Atp12a (ATPase, H+/K+ transporting, nongastric, alpha polypeptide)
- Brme1 (break repair meiotic recombinase recruitment factor 1)
- Ca2 (carbonic anhydrase 2)
- Ca4 (carbonic anhydrase 4)
- Chit1 (chitinase 1)
- Ciart (circadian associated repressor of transcription)
- Cipc (CLOCK interacting protein, circadian)
- Cndp2 (CNDP dipeptidase 2)
- Coq10b (coenzyme Q10B)
- Dbp (D site albumin promoter binding protein)
- Eno3 (enolase 3, beta muscle)
- Nbl1 (NBL1, DAN family BMP antagonist)
- Fhl1 (four and a half LIM domains 1)
- Fxyd4 (FXYD domain-containing ion transport regulator 4)
- G6pc2 (glucose-6-phosphatase, catalytic, 2)
- Galnt17 (polypeptide N-acetylgalactosaminyltransferase 17)
- Gjb5 (gap junction protein, beta 5)
- Hepacam (hepatocyte cell adhesion molecule)
- Il15 (interleukin 15)
- Lbh (limb-bud and heart)
- Max (Max protein)
- Minar1 (membrane integral NOTCH2 associated receptor 1)
- Mpzl2 (myelin protein zero-like 2)
- Muc17 (mucin 17, cell surface associated)
- Nr1d2 (nuclear receptor subfamily 1, group D, member 2)
- Nr3c2 (nuclear receptor subfamily 3, group C, member 2)
- Retreg1 (reticulophagy regulator 1)
- Rorc (RAR-related orphan receptor gamma)
- Rtn1 (reticulon 1)
- S100g (S100 calcium binding protein G)
- Slc15a1 (solute carrier family 15 (oligopeptide transporter), member 1)
- Slc20a1 (solute carrier family 20, member 1)
- Slc26a3 (solute carrier family 26, member 3)
- Slc37a2 (solute carrier family 37 (glycerol-3-phosphate transporter), member 2)
- Slc6a4 (solute carrier family 6 (neurotransmitter transporter, serotonin), member 4)
- Slco2a1 (solute carrier organic anion transporter family, member 2a1)
- Smim24 (small integral membrane protein 24)
- Tef (thyrotroph embryonic factor)
- Tgm3 (transglutaminase 3, E polypeptide)
- Tns4 (tensin 4)
- Vdr (vitamin D (1,25-dihydroxyvitamin D3) receptor)

Set: GSE102342,GSE102648 1 V 2 CURCUMIN MOUSE
Study: GSE102342, GSE102648
